Organism: Homo sapiens
Source: Harmonizome dataset Carcinogenome Chemical Perturbation Carcinogenicity Signatures
Set type: small molecule perturbation
Association: gene-small molecule perturbation associations by differential expression of gene following small molecule perturbation
Measurement: gene expression by L1000 assay

Increased expression (30):
- CYCS (cytochrome c, somatic)
- LCN2 (lipocalin 2)
- NMU (neuromedin U)
- INPP4B (inositol polyphosphate-4-phosphatase type II B)
- BACE2 (beta-secretase 2)
- MYLK (myosin light chain kinase)
- SLC27A3 (solute carrier family 27 member 3)
- P4HTM (prolyl 4-hydroxylase, transmembrane)
- CXCL2 (C-X-C motif chemokine ligand 2)
- CIAO3 (cytosolic iron-sulfur assembly component 3)
- TAC4 (tachykinin precursor 4)
- STK10 (serine/threonine kinase 10)
- HLA-DMA (major histocompatibility complex, class II, DM alpha)
- CARMIL1 (capping protein regulator and myosin 1 linker 1)
- CHMP6 (charged multivesicular body protein 6)
- UBQLN2 (ubiquilin 2)
- IKZF1 (IKAROS family zinc finger 1)
- RRAGA (Ras related GTP binding A)
- PLSCR3 (phospholipid scramblase 3)
- MAP7 (microtubule associated protein 7)
- TXNL4B (thioredoxin like 4B)
- HERC6 (HECT and RLD domain containing E3 ubiquitin protein ligase family member 6)
- MOK (MOK protein kinase)
- PLSCR1 (phospholipid scramblase 1)
- ABHD6 (abhydrolase domain containing 6, acylglycerol lipase)
- TIAM1 (TIAM Rac1 associated GEF 1)
- PPARG (peroxisome proliferator activated receptor gamma)
- SCRN1 (secernin 1)
- CHN1 (chimerin 1)
- NOSIP (nitric oxide synthase interacting protein)

Decreased expression (20):
ST6GALNAC2 ZNF586 ITGB1BP1 CASP7 HSD17B11 DNTTIP2 ADI1 TARBP1 SLC7A5 TUBB6 LDHD FASTKD5 CD320 PCNA OXA1L TLCD3A DDX3Y TM9SF3 C5 TM9SF2

Gene set: CRCGN010_HEPG2_24H:H02
methenamine 19.9 um perturbation at 24 h in HEPG2 (Carcinogenome)
